Organism: Rattus norvegicus
Source: Enrichr library DrugMatrix
Set type: genes differentially expressed in rat or human cells and tissues after a compound
Resource: https://ntp.niehs.nih.gov/drugmatrix/

Up-regulated or higher (280):
Abtb1, Acaa2, Acly, Acsl4, Actl6a, Adora3, Adss2, Afg3l2, Aldh3a2, Ankmy2, Ankrd10, Anp32e, Anxa1, Ap1s2, Arhgdib, Arhgef3, Arl5c, Arpc1a, Arrb2, Atp2b1, Atp5mc3, Atp6ap2, Baz1a, Bloc1s2, Bnip3l,
Brox, Bst1, Btbd2, Btg2, C17h6orf62-ps1, Calm2, Canx, Cavin2, Cbln2, Ccng1, Cd1d1, Cd36, Cd37, Cd53, Cd74, Cdc42, Cdipt, Cdk1, Cenpt, Cert1, Cggbp1, Ckap5, Clec4a3, Clk4, Cnot10,
Cnot8, Cnp, Cnppd1, Cog3, Copa, Copb2, Cops4, Cox18, Cpne3, Cul3, Cxcl12, Ddx6, Dhrs11, Diaph1, Dlat, Dnajc15, Dnase2b, Dnmt1, Dnpep, Dstn, Dus1l, Dync1i2, Ebf1, Ece1, Eif5,
Emc10, Etnk1, Ets1, Fbxo11, Fbxo9, Fcnb, Fen1, Fermt3, Fgf9, Fgl2, Fhl1, Flna, Fmnl3, Fth1, G3bp2, Gadd45a, Gars1, Gbe1, Glcci1, Gle1, Glod5, Gmfg, Gpnmb, Grk2, Gsap,
Gstp1, Gusb, H1f0, H2ax, Hemgn, Hipk1, HIST1H4B, Hmgn3, Hnrnpk, Hnrnpm, Hopx, Hp, Hrg, Hspa8, Il16, Il2rg, Incenp, Inhbe, Ints13, Itpa, Ivns1abp, Kel, Kgd4, Kifc1, Pnp,
Kmt5a, Lcn2, Lcp1, Lcp2, Ldhal1, Lgals3bp, Lig4, Lmbrd1, LOC120101643, LOC366772, LOC494529, Lsm5, Lsp1, Lyl1, Macroh2a1, Map4k2, Map4k3, Med1, Mier1, Mknk1, Mmp2, Mmp9, Mrfap1, Mrps12, Mrps23,
Msl1, Mta2, Mvd, Myadm, Myh9, Ncoa1, Ndufa5, Cbfb, Nid2, Nnt, Notch2, Npm1, Npy, Nsun2, Nup210, Oas1k, Osbpl9, Ostf1, Papss1, Pdia3, Pgam1, Phb2, Pik3cd, Pitpnb, Pnrc2,
Polr2g, Popdc2, Ppp1r21, Ppp4r1, Prg2, Prkd2, Prr14, Psmg1, Ptpn6, Puf60, Pyroxd2, Rab6a, Ranbp9, Rasa3, Rassf5, Rb1, Rbm10, Rbm39, Rbpms2, Rere, RGD1561181, Ripk4, Rnf10, Rnpep, Rnps1,
Rpl10, Rpl10a, Rpl12, Rpl23, Rpl6, Rpp14, Rps19, Rps6, RT1-Da, RT1-DMb, Rtl8a, S100a4, Sec11a, Selenbp1, Septin1, Septin5, Sf3b2, Sh3bgrl3, Shisa5, Sirt7, Skap2, Slc35b3, Slc38a2, Slu7, Smim14,
Smim7, Snrpel1, Snw1, Snx3, Snx5, Sptbn1, Sptlc1, Srgn, Srsf11, Srsf5, Ssx2ip, Stap1, Stat2, Stk10, Stk38, Stt3b, Sypl1, Tacr1, Tagln2, Tbce, Tcp1, Tent2, Tfrc, Tln1, Tmed7,
Tmed9, Tmem43, Tmem50a, Tmpo, Tpcn1, Tpm4, Tprg1l, Trappc2l, Trim5, Tspan3, Ttyh3, Tubb4b, Txn1, Txnip, Tyrobp, Ube2b, Ube2j2, Uhrf2, Use1, Uso1, Vdac3, Vps72, Wdr13, Wipf1, Ybx3,
Zbtb7a, Zdhhc16, Zeb1, Zfx, Zup1

Down-regulated or lower (320):
Chst10, Prdx1, Rraga, Atg101, Ndufb5, Gsta2, Sert1, Smco4, Gpx3, Dnajc8, RGD1564906, Fbl, Eef1e1, Carhsp1, Atp5mf, Gclm, Pip5k1c, Ran, Rps8, Rbm3, Rnf187, Tnfsf12, Orm1, Fam120a, Ppm1f,
Rpl39, Ubr7, Rps5, Fam117a, Nmnat3, Ywhah, Qki, Akt2, Cdc25b, Fxr2, Cndp1, Mdh2, Plcl2, Stmp1, Slc16a1, Tmem176a, Tmem256, Ypel4, Psmc4, Wbp2, Ccni, Ccr5, Larp7, Prph, Hmga2,
Bsg, Ssb, Ypel3, Acp5, Pan3, Rack1, Eif2ak1, Rmnd5a, Mkrn1, Cox7b, Mag, Wdr45, Arf5, Creg1, Brd7, Trak2, Tpsb2, Slc1a5, Eif2s3, Usp5, Rps20, Prf1, Ca2, Apeh, Cdc45,
Abcb6, Rgr, Lrba, Imp4, Sdcbp, Rps3a, Serp1, Pcsk7, Ube2g2, Arl4a, Wbp11, Mthfd2, Kcna2, Hmbs, Atp1b1, Lamtor2, Ubqln4, Plac8, Tacc3, Atp5mc1, Ldha, Atp5f1d, Alad, Atp5f1a, Acta2,
Dusp2, Ndufb8, Nob1, Pck2, Psmb9, Mmp14, Rapsn, Rai14, Ap2m1, Lig1, Cnn2, Nme2, Hmgb2, Rpl35a, Nop53, Grn, Msrb1, Clta, Fcgrt, Slc25a3, Hal, Hmgb1, Eif3h, Nap1l1, Pcna,
Slc40a1, Fzd5, Ybx1, Ndufs7, Bach1, Racgap1, Gch1, Map2k5, Per1, Cstb, Tubb5, C1qa, Rps7-ps20, Mdc1, Pcyt1a, Cops6, Lamp1, Lyz2, Cdk11bl1, C1qb, Ceacam1, Stmn1, Gypc, Col1a1, Psmd9,
Alas2, Rps11, Fam89b, Mrps5, Slpi, Gtpbp2, Eif3g, Khk, Rnf5, Tpt1, Cltc, Ncaph2, Cks1b, Banf1, Bud31, Vps51, Kcnn4, Sms, Hnrnpf, Gripap1, Alox15, Mybl2, Smox, Pcmtd2, Mavs,
Gda, Cic, Ogfrl1, Rbbp6, Emb, Rab8b, Ewsr1, Ccna2, Farsb, Rpl32, Arl6ip5, Pecr, Slc6a18, Mpst, Urah, Mgat3, Dut, Smap2, Psma5, Pnrc1, Rps10, Sparc, Gata1, S100a9, Atosb,
Dhrs1, Ppp1ca, S100b, Emc6, Gss, Rab5if, Hmgn1, Slc7a1, Ehd1, Jchain, Anapc5, Lamtor1, Syvn1, Vps29, Pabir1, Amfr, Atp5f1c, Tardbp, Usf2, Glul, Akr1a1, Ywhag, Dennd5a, Sertad2, Fam174a,
Rbm22, Mki67, Eef1b2, Dnajc9, Rps17, Pcolce, St3gal5, Eif4a1, Phospho1, Unc119, Rpl21, Atp5pb, Ucp2, Rps15, Bcas2, Galnt2, Urod, Sumo3, Mob2, Tcp11l2, Gldc, Atp5mc2, LOC100912041, Mrpl17, Cited4,
Ilk, Tomm22, Vps4a, Rpsa, Fech, RGD1563521, Baat, Emc3, Gpcpd1, Ikzf5, Prpsap2, Tmcc2, Abcb10, Churc1, Memo1, Acyp1, Psma4, Hbs1l, Pklr, Setd1a, Uqcrh, Smad5, Hk1, Psmd6, Snx2,
Pfdn1, Taldo1, Luc7l2, LOC120102456, H2az2, Brd2, Ifrd2, Nlgn2, Trir, Supt16h, Isca1, Nudt4, Asns, C1qc, Foxa3, Haus4, Hypk, Pts, Lsm14a, Dohh, Eef1g, Tmem41a, Dazap1, Limd2, Cdr2,
Ptprj, Ppp1r9b, Ibsp, Gabarap, Nup93, Ghdc, Psmb3, Lamtor4, Atg4b, Cdkn2c, Erp29, Slc30a9, Svip, Dnase1l3, Cln8, Mpp1, Prdx2, Isca2, Adra1b, Rpl29

Gene list: Tegafur-175 mg/kg in Water-Rat-Bone marrow-1d
